Reassessment Exosome Composition GSE125905 3
Homo sapiens, Enrichr library RNAseq Automatic GEO Signatures Human

Study: GSE125905
Set type: genes differentially expressed between conditions of a GEO RNA-seq study

Up-regulated or higher (250):
HEXB, ENPP4, HSPA13, ABCB1, FUCA2, SLC39A1, TIMP2, MACO1, C1GALT1C1, NAGLU, LMF2, NUP210, ABHD6, CENPA, RP1-4G17.5, SELENOS, KIF18A, SLC29A1, NCEH1, CPVL, ITGAV, ACSL3, OLFML3, CDC7, CTSL,
UNC50, CDC50B, ENDOD1, GRN, MIS18A, SYNGR2, MT-ND4L, GET1, COCH, RP11-1035H13.3, CCN1, ADCY3, OTUD6B, LEMD3, SLC30A5, NPTN, CLSTN1, PPT1, RAD54B, UGCG, AC244489.1, SQLE, GGH, ATP6AP1, ERCC6L,
ORMDL2, RTN3, CCNL1, ZNF692, EBP, FZD6, HASPIN, YOD1, LRR1, SLC4A7, GALNT6, TMED9, SELENOI, ADGRE5, OLR1, MT-ND3, GALNT12, ADGRG6, TMX1, PISD, CDH1, RNF139, ATP13A1, CCDC47, HYAL2,
CHPF2, SLC6A6, ATAD1, ERLIN2, ZNRF3, MAN1A1, PLXNB1, KIT, DONSON, DNA2, PANX1, TFRC, TGOLN2, DEPDC1B, TMEM51, PAQR4, PRSS8, TMEM43, CLDN4, TMEM185B, LSM12P1, F2RL1, TMEM214, TMTC3, BPNT2,
ELMOD2, IL13RA1, FANCA, PIGK, PVR, CCNL2, ADAM17, MFSD6, CD59, SIGMAR1, TMEM41B, B4GALT5, SLC20A1, TMX4, MINPP1, HOXB4, LPCAT2, FKBP9, SLC26A6, IFI30, CERS6, TMEM200A, CD276, SLC18B1, SUN2,
MT-CO1, QSOX2, FBXO5, SGMS2, DGCR2, MPZL1, TGFBR1, CD320, PTDSS1, TMEM87A, SMPDL3B, SC5D, PIGT, P2RY1, DPY19L1, RDH11, GJB2, NMU, ZMPSTE24, SLC39A10, JAGN1, TCIRG1, SEMA3F, TMEM35B, ABCB10,
GNS, TEX30, EME2, FUT4, LAMP2, SLC39A14, TOR1B, JKAMP, SPTLC1, CYP2J2, FUCA1, QPCT, SLC27A4, FGFBP1, RPN2, KITLG, ATP6V0B, GMNN, REEP5, SLC5A6, NAGA, LAMC1, AGPAT5, VMP1, MBIP,
SLC71A1, LAPTM4A, NEMP1, TPRA1, ERGIC2, M6PR, DAG1, SLC35F5, TMCO1, PLBD1, MBTPS1, SGPP1, SCARA3, SLC29A2, APMAP, COLGALT1, MT-CO3, MGAT4A, POP1, SLC35B2, GBA1, SDF2, ESYT1, SLC39A6, CDH3,
STT3A, PTGFRN, MT-CYB, LPCAT1, MOGS, JAG1, ABHD13, MTERF3, SLC39A8, LMAN2, GLA, SLC27A2, NFE2L3, SLF1, NOMO1, NECTIN2, MT-CO2, TGFB2, MT-ATP6, SLC1A1, LBR, SLC19A2, BIVM-ERCC5, TPBG, TMEM147,
GPAA1, FASTKD2, ITGA2, FZD7, ITM2B, PAQR3, PRDX4, LAMB1, LIPA, HYOU1, SCAMP3, SPDL1, C5orf15, STEAP3, MPDU1, GLT8D1, TCTN3, GALNT7, SRPRB, QSOX1, SLC5A3, DHCR7, ALG5, TACSTD2, TNFRSF10A

Down-regulated or lower (250):
PCDHA7, KIAA2012, MUC5B, RP1-76C18.1, RP11-12A20.6, SYT6, COL20A1, RASGRP2, WFDC8, MGAT5B, CEACAM4, MUC4, SPATA31A3, ZNF670-ZNF695, FAM27E3, GADL1, WSCD1, PDE10A, RP11-341D18.5, CFAP65, AC079355.1, RP11-529A4.12, ZFPM2, CT476828.21, GTF2IP13,
HMCN2, FAM90A27P, SLC8A2, CACNA1I, SFTPC, NUPR1, FAM182B, AL023806.1, SPPL2C, FOXC2, CACNA1A, MCF2L, CAPS2, APOL4, CTD-3088G3.8, ECEL1P2, ERVW-1, TUFMP1, PTPRS, KYNU, USP17L9P, GHRHR, LRRTM4, SERPINA5, KLRD1,
CGNL1, MPO, DPY19L2P2, ADAMTS4, AC018696.1, SIGLEC5, TRPV5, STK33, ADCY5, FAM228B, PRSS21, RP11-216M21.4, CCK, GOLGA8EP, KIR2DL4, MX2, GABRP, SCGB3A2, MZB1, ROCK1P1, RP11-216M21.1, CYP3A5, PSG2, CACNA1S, CCDC30,
CES3, TTN, HNRNPA1P54, AF186192.5, SLC37A2, SFTPD, SIGLEC7, MUC2, SPATA31H1, KRT73, TMEM132C, TPSD1, KCNT1, NRN1, KCNQ2, KCNIP3, OR4F7P, RP11-726G1.1, KCNC4, FBLN1, GNRHR2, TBC1D29P, B4GALNT2, GBP4, TPH2,
AC009299.4, SLC22A20P, AKR1B15, DNM1P51, CYSLTR1, HHLA1, CT476828.20, EDN3, ADCY2, ARL10, DNM1, DYSF, POTEI, CALML3, AE000660.4, OR51Q1, GRM4, MUC12, MYBPC2, TNRC18P2, CECR7, RP11-707M1.1, SHC2, NPBWR2, CYP2C19,
GJA5, GGT3P, NAP1L2, CACNA1D, PCDHB5, RP11-10O17.1, ABCA9, EPB41L4A, SLC44A3-AS1, SLC18A3, OPRL1, PNMA6A, AQP7, REXO1L8P, CROCC2, OR56A3, PRAMEF11, FBN3, SPINK9, TTC34, TSPY4, CHRM4, CD1B, AC008072.1, SDR9C7,
TCAF2, TTBK1, RP11-766F14.2, ARHGEF25, KCNA3, AC073333.1, REXO1L1P, PRAMEF5, FAM166AP6, RYR1, SHISA9, XAF1, ZNF469, SDK1, MUC16, GGT5, PLEKHG7, LAMA4, CDH8, RP11-325O24.5, ZNF506, B4GALNT1, CDKL5, MRGPRX3, RP11-822E23.6,
DRD5P2, ADCY4, ABCC9, POU2AF1, FGF6, PGM5P2, ITLN2, RILPL2, SHC4, MUC6, PARP15, C13orf42, MAGI2, CUX2, NLRP10, ZC3H11D, FRMD1, XIRP1, ASTN2, TMIGD3, POTEC, CT476828.5, ZNF582, AL136097.1, IGHVII-30-43,
LSAMP, FCGBP, SPEG, ADAM33, LGALS7, ZNF493, FBXO39, FGF13, AC105342.1, TP53TG3B, OR13A1, TNS1, AS3MT, SSBP2, MOXD2P, GSTM2, MAGEA11, WTIP, PCDHA4, TMEM179, KCNC1, SSPOP, ADAMTSL3, RP11-308D16.2, ADAM6,
RP11-192H23.4, DLX5, SULT1B1, SRCIN1, ITGAM, PNMA8B, RDH16, UNC80, CNTN2, MUC3A, BX004987.1, PRB4, ZNF471, OR56A4, C4orf36, NR5A1, IQSEC3, WFDC1, RP11-452D2.2, RP11-536C10.3, RP11-153M7.3, RP11-404K5.2, MAB21L3, AC009060.1, WDR95P
